LJP009 A375 24H-XMD-892-3.33
Homo sapiens, Enrichr library LINCS L1000 Chem Pert

Set type: genes differentially expressed after treatment with a drug or compound
Resource: https://clue.io/

Up-regulated or higher (32):
- ALDOA (aldolase, fructose-bisphosphate A)
- AMIGO2 (adhesion molecule with Ig like domain 2)
- ARMCX2 (armadillo repeat containing X-linked 2)
- CCNG2 (cyclin G2)
- CD24 (CD24 molecule)
- DHCR24 (24-dehydrocholesterol reductase)
- DNAJB6 (DnaJ heat shock protein family (Hsp40) member B6)
- DUSP5 (dual specificity phosphatase 5)
- EEF1A2 (eukaryotic translation elongation factor 1 alpha 2)
- EIF5A (eukaryotic translation initiation factor 5A)
- EZR (ezrin)
- H4C3 (H4 clustered histone 3)
- HERPUD1 (homocysteine inducible ER protein with ubiquitin like domain 1)
- LCN2 (lipocalin 2)
- LXN (latexin)
- NEB (nebulin)
- OSBPL8 (oxysterol binding protein like 8)
- PBX3 (PBX homeobox 3)
- PCYOX1 (prenylcysteine oxidase 1)
- PEG10 (paternally expressed 10)
- PHLDA1 (pleckstrin homology like domain family A member 1)
- PLAAT3 (phospholipase A and acyltransferase 3)
- PLAGL1 (PLAG1 like zinc finger 1)
- SSPN (sarcospan)
- ST6GALNAC5 (ST6 N-acetylgalactosaminide alpha-2,6-sialyltransferase 5)
- STAR (steroidogenic acute regulatory protein)
- SULF1 (sulfatase 1)
- TCTN1 (tectonic family member 1)
- TMEM45A (transmembrane protein 45A)
- TSPAN1 (tetraspanin 1)
- TTC39A (tetratricopeptide repeat domain 39A)
- TUBA1A (tubulin alpha 1a)

Down-regulated or lower (35):
ACSL1, ANGPT1, ANPEP, APOD, CALB1, CALML4, CCNB1, CLPX, CTSH, CXCL5, DMTF1, EBP, EMX2, FABP1, GRIA2, HMGCS2, HPGD, HSPA2, HSPB1, IL13RA2, IRS2, MAGEA3, MAGEA6, MELK, PCOLCE,
PRAME, PRKCA, PYCR1, S100A2, SLC16A1, SORBS3, TFAP2B, TM4SF1, WT1, ZFP36L2
